# CPC014 A549 6H-BRD-K97764662-10.0

Organism: Homo sapiens
Source: Enrichr library LINCS L1000 Chem Pert
Set type: genes differentially expressed after treatment with a drug or compound
Resource: https://clue.io/

Up-regulated or higher (42):
ABI2, ADGRE5, AKIRIN2-AS1, AKR1A1, AMT, AMZ2, ARHGAP12, ARHGAP28, ASRGL1, ATN1, ATP6V0C, ATP6V1C1, BATF, C2CD5, CA12, CBFA2T2, CDHR1, CHRDL1, CNOT6, CRIPT, DSG2, EAF2, EP400, EPOR, GPR65,
GRID2, HNRNPH2, KERA, LOXL1, MAIP1, MAP2K2, MEIS3P1, MNAT1, MTMR7, NAXD, NBR1, NCR3, NOTCH1, PSG3, PTK2B, SNCA, THAP11

Down-regulated or lower (4):
CLDN7, ERBB3, DNAJC9, AURKA
